Gene set: GSE95688 1 V 0 GLUTATHIONE MOUSE
Species: Mus musculus
Database: Enrichr library RummaGEO DrugPerturbations 2025
Study: GSE95688
Set type: genes differentially expressed after treatment with a drug or compound
Resource: https://rummageo.com/

Up-regulated or higher (1174):
Smco3, Rps6, S100a6, Hras, Pi4k2b, Haus7, Gpd1l, Lims1, Metrn, Arhgdia, Aggf1, Grik3, Eif3d, Tmem234, Rpl29, Hsd17b10, Kidins220, Serbp1, Chchd3, Tmem250, Hsp90aa1, Asdurf, Rps6ka2, Prim1, Ksr1,
Spry2, Cdk11b, Psmd8, Atp5mf, Psmd4, Psmd1, Med28, Kcmf1, Krt40, Dync1li1, Eif4h, Exosc2, Rps17, Ing2, Rpl12, Qki, Ift57, Rps27l, Dph3, Nhp2, Agap3, Ndufc1, Rab5b, Cops2, Syf2,
Coa8, Cab39, Lratd2, Grpel1, Tmod2, Pithd1, Nudt21, Rapsn, Ppfibp1, Flot2, Nelfe, Ptpru, Ccdc117, Wbp1, Fn3krp, Hopx, Bcl2l2, Akip1, Vit, Ptms, Otulin, Txn2, Ube2g2, Trafd1, Spout1,
Acbd5, Cyrib, Gltp, Tomm7, Tuba1b, Arhgef4, Abtb2, Rpsa, Tnks2, Pcbd1, Mbd2, Rpl4, Fth1, Dad1, Zfp385a, Fat3, Mrps18a, Fkbp8, Ndufaf2, Sema6d, Ctsz, Rnaseh2b, Fkbp5, Cul3, Gfra1,
Ap3s1, Gjc3, Mnat1, Ces5a, Ndel1, Eif2s2, Mthfd2, Ppp4r2, Mrpl13, Scn2a, Ndufv1, Eaf1, Mrnip, Ndufa2, Rfc4, Dmac2l, Cnih1, Tbc1d23, Perp, Dmwd, Slc66a2, Irs1, Ybx1, Fam89a, Rps3a1,
Rragd, Spast, Rps13, Brd7, Hsf4, Rps26, Tmem126a, Kxd1, Dnmbp, Psmc1, Add2, Emg1, Rps16, Psmb1, Rpl36a, Rpl36al, Mtpn, Rps5, Ensa, Rpf1, Dctn1, Supt3, Aktip, Fxr2, Eif3i, Tent5c,
Rpap2, Clip3, Ccdc97, Cyc1, Rpl27a, Cox6a1, Ociad1, Cops4, Atg12, Upf2, Tomm20, Rps10, Gadd45a, Rpl5, Ppp2r2d, Rpl10, Stoml2, Pum2, Gadd45gip1, Tmem178, Stip1, Chchd6, Atg3, Grifin, Fam78b,
Snrpa1, Ptpn11, Chpt1, Fxn, Sem1, Mrps24, Ift25, Cops7a, Reep1, Epb41, Rad23b, Med13l, Gpr137b, Spire1, Rbm42, Ndufa13, Eif3k, Atf1, Timm17a, Tdrkh, Pitpnb, Psmb4, Gpank1, Ppp1r11, Abcc5,
Scfd1, Dnajb1, Pop4, Rap1a, Rpl9, Aimp1, Sptbn1, Spart, Upf3a, Gfer, Kif3a, Nfic, Rps29, Serp1, Nudt9, Rpl22l1, Mtmr3, Fbxw11, Ddit3, Pakap, Ccdc91, Cct4, Ptp4a1, Zfp622, Umps,
Mgrn1, Zc3h14, Abca2, Qtman, Rpl11, Slc22a2, Atp5po, Cela1, Csnk2b, Zwilch, Madcam1, Strap, Ywhah, Rps24, Tmod1, Eif2s1, Bbc3, Atp5me, Mea1, Slc25a4, Ube2s, Itsn1, Rad23a, Map3k10, Washc3,
Elob, Ppm1a, Inka2, Rpl26, Sympk, Tcp1, Rps7, Mrpl11, Trappc3, Pin1, Brsk2, Poldip2, Vps35, St18, Hmgn5, Lcmt1, Tmem276, Timm50, Faf1, Dnm2, Mapk4, Arl5a, Snta1, Timm13, Esd,
Nfkbib, Sod1, Lbh, Ppp1cb, Sdr39u1, Myh7b, Naca, Txndc17, Mrps7, Hspd1, Gabarapl1, Smyd2, Atg10, Naxe, Wwp1, Rpl15, Atp5mk, Cox4i1, Immp1l, Btf3l4, Gtf3a, Ngdn, Usf2, Tmtc2, Cox7c,
Pmvk, Pmm1, Rwdd1, Creld2, Cuedc2, Pacs2, Dbnl, Cops8, Atp5f1c, Fars2, Ap2a1, Arhgap31, Hcfc1r1, Gja3, H1f4, Mapt, Chmp2a, Drc11l, Rac1, Kctd2, Sirt2, Ndufb7, Sntb1, Ccl27a, Aagab,
Mbd3, Nit1, Pax4, Mrps15, Pold4, Adrm1, Polr2j, Mast2, Entrep2, Slc24a2, Fez2, H6pd, Irf2, Coa5, Fbxw2, U2af1l4, Rpl18a, Supt5, Ndufb1, Itga6, Stub1, Gphn, Rpl13, Mrpl2, Rnf5,
Bod1, Gss, Synm, Etfa, Sumo3, Tsg101, Eif3g, Cdnf, Rps25, Gpx1, Ccm2, Fnta, Chrna5, Cisd3, Nek7, Dpf3, Mrpl34, Gtf2f2, Gps1, Haus8, Eif3h, Ttc1, Brsk1, Naa38, Acot13,
Taf1d, Dapk3, Fau, Akt2, Mocs2, Ube2m, Srp9, Capns1, Atp5mj, Ahsa1, Pacsin3, Atrip, Cog2, Eif4g1, Vps53, Pde6d, Ift20, Psmc5, Ufc1, Pdap1, Arhgef37, Thsd7a, Osbpl11, Fxr1, Rex1bd,
Dnttip2, Ccni, Mrpl52, Tmem258, Nipsnap2, Bsdc1, Rab6a, Eif5b, Ascc2, Psmb6, Yaf2, Paqr3, Commd3, Mrpl53, Rnf44, Sybu, Ddx49, Wipi2, Tppp3, Ccdc174, Ahcyl2, B3gnt5, Rpl21, Wac, Bcl7b,
Suds3, Magi2, Ndufb10, Rpl19, Nol7, Ankrd40, Cltb, Zc3h15, Rpl35a, Cmc1, Aqp5, Cfl1, Gnai2, Paip2b, Insr, Rnf115, St13, Smap2, Ndufb11, Mrpl14, Tomm40l, Rpl7a, Dhx40, Foxk2, Bpnt1,
Otud5, Sox2, Pmm2, Micu2, Cops5, Qars1, Sfxn1, Bin1, Lsamp, Pmpcb, Zswim5, Zfand6, Lsm4, Rps9, Atmin, Pcbp4, Psmc4, Rps3, Ppp1ca, Ube2e2, Rps23, Arhgap42, Rpl27, Paip1, Eif4e3,
Osbpl5, Dld, Mrpl18, Ap2m1, Zfp524, Ndufa8, Chchd5, Micos13, Gsn, Arl3, Isca1, Rpl23, R3hdm2, Map4k4, Polr2e, Napa, Zfp91, Arpp19, Dcun1d4, Hgs, Cox7a2l, Gapdh, Tpgs1, Atf4, Rpa1,
Gna11, Kpna3, Mboat1, Lrp3, Tmem242, Mrps21, Itpk1, Snx3, Vps52, Cct7, Ybx3, Rplp1, Eef1a1, Mrpl23, Hypk, Cep131, Prxl2b, Ilk, Babam1, Oaz1, Rpl34, Tecr, Necap2, Sumo1, Pip4k2a,
Gtf2f1, Chka, Tdrd7, Unc13b, Dhx32, Cops9, Rmnd5a, Rpl39, Cdc42ep4, Veph1, Uchl3, Tmem134, Cops3, Sars1, Pgap6, Tle5, Adam10, Mpst, Atp5f1b, Mxd4, Cdc123, Rcan2, Akr1a1, Wipi1, Iftap,
Drd4, Herc4, Tacc2, Mapk10, Rad54l2, Prkag2, Rpl31, Klc1, Tubb6, Tex2, Fkbp2, Otud7b, Ncaph2, Dner, Ndufa10, Gatad1, Yars1, Ubl4a, Zpr1, Gyg1, Dlg1, Ppm1f, Rpl8, Atosb, Pdlim1,
Grid1, Pias2, Nudc, C1qbp, Marchf2, Cript, Cwc27, Ak2, Scrn2, Rbm38, Slc25a19, Rragc, Fam131a, Mknk2, Gpr160, Utp11, Rpl18, Mrpl30, Rbm27, Rnf11, St3gal2, Dtnbp1, Rplp2, Hebp2, Flrt2,
Sord, Dcun1d1, Slc25a39, Add1, Ascc1, Marchf5, Spop, Trappc6b, Eif3b, Pcnp, Commd1, Get3, Arl2, Kpnb1, Gabarap, Rps4x, Bfsp2, Pole3, Alkbh6, Acbd6, Sdk1, Rxra, Tab2, Nek9, Paxx,
Mecr, Psmc3, Eapp, Spry1, Rbm17, Dda1, Sfrp1, Rpl28, Gpm6b, Psmd14, Morf4l1, Gipc1, Ogfod1, Snrpn, Lamtor2, Pfn1, Ube2d3, Grb2, Dym, Dnaja2, Zscan20, Actr3, Eef1b2, Rps8, Tmem223,
Tmem40, Cdk9, Coro2b, Bnip3l, Nkx3-1, Eipr1, Gsto1, Rpl10a, Kpna1, Gas6, Nudt3, Drosha, Nol3, Pusl1, Mrpl28, Srms, Arvcf, Coa6, Snx1, Park7, Bcat2, Eif3m, Zfand2a, Zbtb7a, Atp5mg,
Dhx15, Pde8a, Npm3, Slc25a38, Map2k2, Hdgf, Rpl14, Eef2, Calm1, Mob3b, Rplp0, Smim14, Bend6, Usp4, Prmt5, Rhbdd3, Clic4, Ttc12, Eef1g, Sqor, Fxyd1, Morn4, Chchd2, Rnf180, Rpl24,
Oaf, Kmt5a, Ube2k, Gskip, Foxk1, Stard3, Ubl7, Cspg5, Tmem123, Smim45, S100a4, Thap7, Vti1b, Trim3, Nenf, Zfand3, Pkig, Atp5f1e, Lgals1, Pex5l, Actr1a, Nicn1, Fn3k, Pnpla7, Il23a,
Sowaha, Dis3l, Sec14l5, Krcc1, S100a10, Ghitm, Fgfrl1, Celf1, Pih1d1, Macrod2, Setd3, Pcbp2, Ddx59, Sys1, Lap3, Nsg2, Cope, Ube2f, Asrgl1, Mrpl12, Pdxdc1, Apba1, Fis1, Sec61g, Nhs,
Rexo2, Lyrm1, Glo1, Cox6c, Elof1, Sdhb, Engase, Sgta, Prickle1, Phaf1, Rabggtb, Coasy, Sin3b, Sar1a, Polr2c, Tmem72, 4833439L19Rik, Hmgcl, Rab35, Rpl22, Stk11, Pcmt1, Wnt7a, Peg10, Rab28,
Ube2b, Tyw5, Ndufb9, Ppip5k2, Gps2, Rufy3, Pip5kl1, Csrp1, Ppp2r5d, Dpcd, Ccdc124, Cct2, Cars1, Bcar3, Glrx3, Tomm6, Bmp2k, Pfdn2, Smdt1, Rps19, Cd24a, Agtpbp1, Cct5, Rps21, Pex16,
Pfdn5, Tatdn2, Snap91, Parp6, Bccip, Pold2, Cibar1, Eif3f, Ube2e3, Nsun2, Ndufa5, Otud1, Isy1, Ptpra, Ank3, Ilrun, Dennd5b, Nckap1l, Oga, Rnf126, Prkaca, Aurkaip1, Rpl17, Rap1b, Arpc5l,
Snf8, Ankrd46, Vapb, Myrip, Cdkn1c, Phb1, Cacng4, Jazf1, Arpc2, Upp1, Nop53, Vwc2, Klhl25, Ap2s1, Lrrc42, Lnpk, Eef1d, Pea15a, BOLA2B, Tprg1l, Zfp608, Rbbp4, Atpaf2, Pigp, Mgmt,
Mpv17l2, Ext1, Atp5f1d, Ctnnd2, Fsd1, Cdpf1, Chmp6, Chst2, Ppm1b, Psmd12, Lsg1, Evl, Riok3, Card6, Mgat4b, Gdi2, Pde10a, Arhgef3, Osbp, Kif1a, Dctn2, Atp6v1g1, Nub1, Adi1, Rnf10,
Cotl1, Hsd17b8, Rangrf, Brf1, Polr1d, Rai2, Mmp8, Rnf169, Rps19bp1, Slc25a28, Ctnna2, Rxrg, Ubqln1, Ark2c, Epn1, Nacc1, Abhd5, Tom1, Drap1, Sae1, Coxfa4, Eif2b1, Guk1, Cpeb3, Carhsp1,
Sri, Copb2, Rbm24, Amz2, Dctn3, Akt1s1, Casp7, Amph, Ogfr, Kars1, Stau2, Acta2, Golga4, Ino80b, Ndufs6, Fam219b, Atp5if1, Chchd7, Dazap2, Cyth2, Eloc, Ccs, Hacd2, Mettl26, Ndufb8,
Rpl30, Dlg3, Bag5, Catsper2, Ndrg1, Drg1, Sec61b, Anapc13, Tmcc2, Gemin7, Mapk3, Tirap, Optn, Ppia, Ints15, Clta, Uqcr10, Mrpl17, Cox5b, Ndufaf8, Eif4b, Rpl13a, Hdac6, Pa2g4, Bag1, Banf1,
Anapc2, Tomm70a, Stk39, Sms, Lpin1, Mapk8ip1, Med9, Nsfl1c, S1pr1, Nrcam, Atp6v1c1, Sntb2, Ypel2, Rpl3, Prelid1, Slc35b1, Use1, Rpl6, Inf2, Sptbn2, Edf1, Psmc2, Polr3c, Nmt1, Mtfr1,
Eif3e, Nsa2, Hmox2, Smyd3, Etfb, Trpt1, Ncf4, Calm3, Txnrd2, Prelid3b, Rtraf, Maf1, Arih2, Pcbd2, Rpl35, Mtfr1l, Ddx1, Fem1a, Hlcs, Thap4, Rps18, Arpc3, Gnl1, Hspe1, Lamp3,
Aig1, Polr3h, Rnf121, Rpl36, Rps28, Pdhx, Mob2, Nabp2, Znhit1, Ubxn6, Ccdc180, Rilpl1, Csde1, Plaat3, Tex264, Pla2g6, Basp1, Gramd1a, Myl4, Xk, Etf1, Vamp8, Plekha4, Rpl32, Tatdn1,
Dpy30, Arfrp1, Kctd3, Ccng1, Iqsec1, Ttc27, Psmc6, Rpl41, Thap11, Mlf2, Uqcrq, Stard10, Tmem9b, Zcrb1, Ndrg4, Lpcat1, Haus1, Mgat5b, Klhdc4, Rpl23a, Srm, Mcrip1, Nol12, Map3k5, Sipa1l1,
Lmo7, Trpc4ap, Mrpl48, Ccdc85b, Sorbs1, Ubxn1, Rps15, Katnal2, Entpd1, Pnpla8, Kiz, Ciao2b, Tnpo2, Hmg20b, Hdgfl2, Trir, Trim24, Sult2b1, Glrx2, Rgs4, Bag6, Atp5pd, Cpeb2, Larp1b, Arrdc4,
Gpsm2, Pkp2, Ivns1abp, Mxd1, Bola3, Ralgps2, Gna12, Arl6ip4, Prdx5, Gamt, Mpnd, Ptprf, Pex19, Hagh, Cyfip2, Eif3l, Dapl1, Rps27a, Dnlz, Mapre3, Mettl23, Rtcb, Kat14, Blvra, Lctl,
Hspa8, Sqstm1, Faim2, Idh3b, Pstpip2, Poll, Rpl38, Apbb1, Eefsec, Fdx2, Rack1, Hsp90b1, Rnf14, Psmd7, Triobp, Rps11, Dnajc30, Ndufa6, Cox7a2, Nploc4, Slc24a4, Rpl7, Snrpd2, Sugt1, Rpl37a,
Atp5mc2, Rps20, Casq1, Wdr74, Pfdn1, Tdrd3, Uqcrh, Exoc4, Atp5pf, Mrpl51, Supt4a, Itgb1bp1, Dynll2, Nkiras2, Rhbdl1, Jarid2, Lonrf2, Eepd1, Rps15a, Sesn3, Eif5a, Dnajb2, Kpna4, Cap2, Fam220a,
Lage3, Btf3, Psme3, Tbl1xr1, Mrrf, Hnrnph3, Timmdc1, Arid3b, Atp5pb, Ccdc6, Gtf2ird1, Uqcc2, Selenok, Csnk1g2, Xbp1, Spata7, Ppp2cb, Lypd1, Rps14, Cttnbp2, Pabpc1, Gng2

Down-regulated or lower (1157):
2900026A02Rik, 6430548M08Rik, Abat, Abcd3, Abhd2, Abi3bp, Abo, Acaa2, Acox1, Acox3, Acsf2, Acsl5, Acss3, Acvr1, Adam15, Adamts10, Adamts15, Adamts5, Adamtsl4, Adar, Adcy6, Add3, Adgrb2, Afap1, Agbl5,
Agk, Agpat4, Agrn, Ahdc1, Aifm2, Ajuba, Ak3, Ak4, Akap13, Akap8, Akr1b1, Alad, Aldh2, Aldh5a1, Aldoc, Alg9, Ambra1, Amotl1, Ampd2, Angpt4, Ankrd10, Ankrd16, Ankrd45, Antxr1, Anxa11,
Anxa2, Ap1s3, Ap3b2, Ap3m2, Apbb2, Hap1, APOBEC3H, App, Arap2, Arglu1, Arhgap1, Arhgap11a, Arhgap17, Arhgef11, Arhgef40, Arhgef5, Arl13b, Arl14ep, Arl6ip5, Armc2, Arpc1b, Arrb1, Arsa, Asap2, Asap3,
Asic2, Asph, Aspm, Ass1, Asxl1, Asxl2, Atg13, Atl1, Atl3, Atp11a, Atp11b, Atp1a1, Atp1b3, Atp6ap1, Atp8b2, B2m, B3galnt1, B3glct, Bbs1, Bbs2, Bcl6, Bcl9, Bcl9l, Bclaf1, Bcorl1,
Bdh2, Bicc1, Bicd2, Bltp2, Bmerb1, Bmp1, Bmp4, Bmp7, Bmpr1a, Bnip2, Bok, Braf, Brd9, Brox, Brwd3, Bsg, Btd, Btg1, C1qtnf1, C1qtnf6, C1rl, Cacna1a, Cadm2, Cadps2, Calca,
Calu, Camk2a, Cant1, Card10, Carf, Casd1, Caskin2, Casp3, Casp6, Casp8, Cavin1, Cavin3, Cbx5, Cbx6, Ccbe1, Ccdc102a, Ccdc106, Ccdc157, Ccdc18, Ccdc50, Ccdc88c, Cchcr1, Ccl2, Ccn2, Ccnb1,
Ccnd2, Ccnjl, Cd164, Cd276, Cd302, Cd63, Cd9, Cdc14b, Cdc20, Cdc42ep1, Cdc42ep3, Cdh24, Cdh4, Cdk17, Cdk2, Cdk20, Cdk6, Cdon, Cdv3, Cemip2, Cenpc1, Cenpf, Cep164, Cep44, Cep55,
Cep85, Cfap100, Cgn, Cgnl1, Chd3, Chic1, Chpf, Chrdl1, Chrnb1, Chsy1, Cisd2, Cited2, Ckap4, Ckb, Clcn3, Cldn12, Clip2, Clip4, Clptm1l, Clu, Cmtm6, Cnksr3, Cnot12, Cnpy2, Cntf,
Cntn6, Cntnap1, Coil, Col16a1, Col4a4, Col4a6, Col5a1, Colgalt1, Copb1, Copg1, Cp, Cpe, Cpq, Cpsf6, Crb2, Creb3l2, Crim1, Crtap, Crtc3, Csad, Csdc2, Cspp1, Ctr9, Ctsa, Ctsb,
Ctsl, Ctso, Cubn, Cux1, Cux2, Cx3cl1, Cyb5r1, Cyria, Cyth3, Daam1, Daam2, Dab1, Dag1, Dcaf13, Dcp1a, Dcun1d2, Ddah2, Ddhd1, Ddi2, Ddr1, Ddr2, Ddx17, Ddx39b, Ddx55, Dennd11,
Dennd3, Dennd4b, Depdc1a, Cit, Dhrs1, Dhrs3, Dhx57, Dicer1, Dlg4, Dlg5, Dmtf1, Dnajc10, Dnajc6, Dnase2a, Dock6, Dock9, Dpp3, Dpy19l3, Dpy19l4, Drp2, Dpysl2, Dstyk, Dtx2, Dtx3l, Dtx4, Dusp15,
Dync2i1, DYNLT2, Dzip1, Dzip1l, Ect2, Efna3, Efna4, Efna5, Efnb3, Efs, Ehd2, Ehd3, Ehmt1, Elf4, Elmo3, Elovl7, Elp2, Elp4, Emsy, Enpp1, Entpd5, Entpd7, Eogt, Nbl1, Epb41l5,
Ephb3, Ephb4, Ephb6, Epn3, Erap1, Erbin, Erc1, Ercc6, Erg28, Ergic2, Erlec1, Erlin2, Ermp1, Ero1a, Espn, Esyt1, Etnk1, Ext2, Extl3, Eya1, F2r, Fam120b, Fam135a, Fam184a, Fam3c,
Fam53b, Fancc, Far1, Fcgrt, Fchsd2, Fcsk, Fermt2, Fgd6, Fgf1, Fgf11, Fhod1, Fkbp10, Fkbp14, Flna, Fmo4, Fnbp1, Fnbp1l, Fndc3a, Folr1, Fosl2, Foxm1, Foxo1, Foxp1, Frk, Frmd6,
Fry, Fstl1, Fuca2, Fus, Fzd2, Fzr1, Gaa, Gab2, Gabbr1, Galc, Galk2, Galns, Galnt1, Galnt10, Galnt2, Galnt4, Galnt7, Ganab, Ganc, Gapvd1, Ggcx, Gja1, Gja8, Glb1, Glb1l2,
Glce, Gli2, Gli3, Glis2, Glmp, Glul, Gm2a, Gmip, Gnl3l, Gns, Golgb1, Golim4, Golm1, Gon4l, Got1, Gpat4, Gpatch2, Gpc1, Gpc4, Gpcpd1, Gpr137c, Gprasp2, Gprc5c, Gprc6a, Gpsm1,
Gpx8, Gramd2b, Grk3, Gtf2ird2, Guf1, Gusb, Hacd4, Hck, Hdac1, Hdac4, Hdac6, Hdac7, Hdhd3, Hdhd5, Heatr5a, Heg1, Helz, Hemk2, Heph, Hes1, Hexim1, Hey1, Hfe, Hgsnat, Hif1a,
Hjurp, Hmgn2, Hnrnpa2b1, Hnrnph2, Hnrnpl, Hnrnpll, Hook1, Hp1bp3, Hps5, Hs2st1, Hs6st2, Hsd17b12, Hsd3b7, Hspa2, Hyal1, IFI27L2, Ift122, Ift80, Igf1r, Igfbp2, Igfbp7, Igsf10, Igsf3, Igsf8, Ikbkb,
Ikzf4, Il17ra, Ildr2, Impa1, Inafm2, Incenp, Ing5, Inpp5f, Inppl1, Ints10, Ints2, Ints7, Ipo8, Iqgap3, Irak2, Isyna1, Itga3, Itga5, Itpr2, Itpr3, Ivd, Iws1, Jdp2, Jph2, Kank1,
Kank2, Kansl1l, Kat6b, Kbtbd11, Kcna5, Kcnab1, Kcnh1, Kcnh2, Kcnj9, Kcnk1, Kctd10, Kctd6, Kdm3b, Kdm5a, Kdm5b, Khdrbs1, Khsrp, KIAA0930, Kif13b, Kif20b, Mpp1, Kif21b, Kif7, Kirrel1, Kit, Klc2,
Klf3, Klhdc8a, Klhl2, Klhl3, Klhl7, Kpna2, Krabd3, Kremen1, Kynu, Lama2, Lama5, Lamc1, Lamp1, Laptm4a, Large1, Lasp1, Lca5, Ldha, Lemd3, Lgals3bp, Lgr4, Limk2, Tgs1, Lipa, Lix1,
Lix1l, Llgl2, Lman1, Lmnb1, Lmo4, Loxl3, Lpar2, Lpcat3, Lpgat1, Lpin2, Lrfn3, Lrig1, Lrig2, Lrp1, Lrp10, Lrp4, Lrp6, Ltbp3, Luc7l2, Lurap1, Luzp1, Lypd6, Fez1, Mab21l1, Mad2l2,
Mafb, Maml2, Man1a2, Man1c1, Man2b2, Map1a, Map2k1, Map3k1, Map3k2, Map4k5, Map7, Mapk9, Mapkapk2, Marchf7, Mat2a, Matr3, Mbd4, Mboat7, Mbtps1, Mcl1, Mcm2, Mcm3, Mdfic, Mdm4, Me3,
Meak7, Med1, Med12, Med23, Medag, Mef2a, Megf8, Meis1, Mesd, Mettl21a, Mex3a, Mfge8, Mfsd1, Mgll, Mical1, Miga1, Mki67, Mmgt1, Mme, Mn1, Mov10, Mpdz, Mppe1, Mpzl1, Mr1,
Mroh1, Mrtfb, Msh6, Msx1, Msx2, Psap, Mthfd1, Mtor, Mtss1, Mtus1, Mxra8, Mycbp2, Myef2, Myh9, Myl9, Myo1e, Myo5b, Myo6, Myo7a, Myorg, N4bp2, Nab2, Naga, Naglu, Nap1l2,
Ncald, Ncam1, Ncapg2, Nckap5l, Ncstn, Necab1, Nectin3, Nedd9, Neo1, Nfat5, Nfix, Nfkbiz, Nfrkb, Nfya, Nherf1, Ninl, Nisch, Nlgn2, Nmt2, Nol11, Notch2, Nphp3, Npnt, Npr3, Nprl3,
Nptxr, Npvf, Tec, Nrm, Nsun4, Ntn4, Nudt5, Nxf1, Nynrin, Ocrl, Odf2l, Ogfod3, Ogt, Olfml2a, Olfml2b, Olfml3, Osbpl5, Osbpl7, Otulinl, P2rx2, P2rx6, P2ry2, P3h4, P4ha2, Pacsin1,
Pafah2, Pald1, Pard3, Parp12, Parp2, Parp3, Pax6, Pbx2, Pcdh7, Pcgf2, Pcnx3, Pcolce, Pdcd11, Pdcl, Pdia4, Pdk1, Pdk2, Pdk3, Pds5b, Pdzd2, Pdzrn3, Pear1, Pef1, Peli2, Peli3,
Pfas, Pfkfb2, Pfkl, Pfkm, Pgam1, Ggt1, Pgm2l1, Pgrmc1, Phc3, Phgdh, Phlda1, Phldb1, Phldb2, Phlpp2, Phtf1, Phyh, Phyhd1, Piezo1, Pigq, Pigt, Pigu, Pik3c2a, Pik3r1, Pik3r3, Pitpnm2,
Pkm, Pla2g4a, Plcg1, Plch1, Pld3, Plekha1, Plekhb2, Plekhg2, Plekhg3, Plekhh3, Plod2, Plppr3, Pls3, Plscr3, Plxdc2, Plxnb1, Plxnb2, Plxnd1, Pmepa1, Pnisr, Pnn, Pnp, Podn, Podxl, Pofut2,
Poglut2, Pole, Polr2b, Pomgnt1, Pomt2, Pot1a, Pou6f1, Ppfia1, Ppip5k1, Ppp1r13l, Ppp2r1b, Ppt1, Ppt2, Prcd, Prkcd, Prkci, Prkcq, Prkcsh, Pkd2, Prodh, Proser2, Prpf38b, Prr14, Prrx1, Prxl2c,
Psme1, Ptgfrn, Ptk7, Ptpn13, Ptpn14, Ptpn3, Ptprd, Ptprk, Ptprs, Pxdn, Tns1, Qpct, Rab11fip1, Rab11fip4, Rab27b, Rab2b, Rab3d, Rab3il1, Rab4a, Rab7b, Rabep2, Rad21, Rap2b, Rapgef6, Rara,
Rasa4, Rasl12, Rassf8, Raver2, Rbak, Rbbp6, Rbfox2, Rbl1, Rbm20, Rbm26, Rbm28, Rbm3, Rbm39, Rbms1, Rbms2, Rbpms2, Rcan1, Rcbtb1, Rcbtb2, Rcn2, Rdh10, Rdh13, Reck, Relch, Rflna,
Rfx1, Rfx5, Rfx7, Rgs12, Rhob, Ric1, Rigi, Rin2, Rlf, Rnase12, Rnd3, Rnf170, Rnf213, Rnpep, Robo1, Robo2, Ror1, Rpn1, Rpn2, Rps6ka1, Rras2, Rreb1, Rsf1, Rtel1, Rusf1,
Sall2, Samd14, Samd4, Sapcd2, Scai, Scamp2, Scarb1, Scel, Sdc2, Sdc4, Sdf4, Selenom, Selenop, Sema3b, SERHL2, Serinc5, Sertad2, Setd5, Setmar, Setx, Sf3b1, Sfpq, Sfxn3, Sgk1, Sh3gl2,
Sh3rf1, Shfl, Shmt2, Siae, Sin3a, Sinhcaf, Sirpa, Six5, Skil, Skp2, Slbp, Slc10a3, Slc12a2, Slc15a2, Slc16a3, Slc1a5, Slc22a17, Slc22a23, Slc22a5, Slc25a36, Slc25a40, Slc27a1, Slc29a1, Slc2a1, Slc31a1,
Slc35b4, Slc35f3, Slc35f5, Slc37a3, Slc38a1, Slc38a10, Slc39a6, Slc3a2, Slc40a1, Slc41a3, Slc43a2, Slc44a2, Slc4a7, Slc7a2, Slc7a4, Slc7a6, Slc7a8, Slc8a2, Slc8b1, Slc9a6, Slco4a1, Slf2, Smad3, Smad7, Smarca2,
Smarca5, Smarcad1, Smarcb1, Smchd1, Smim3, Smo, Smpd4, Smtn, Snapc1, Snrk, Snx33, Son, Sorl1, Sp1, Spaca6, Sparc, Spata13, Spats2, Spdl1, Specc1l, Speg, Spint2, Spon1, Src, Srek1,
Srsf1, Srsf11, Srsf3, Ssh3, Sspn, Ssr1, Ssrp1, Sstr4, Ssx2ip, St3gal4, St3gal5, St8sia2, Stard4, Stard5, Stat3, Stat6, Steap2, Stil, Stimate, Stk10, Strn, Stt3a, Stt3b, Stxbp2, Suclg2,
Suco, Sult1a1, Suox, Supt20, Susd2, Sv2a, Swap70, Syngr1, Syt14, Tacr1, Taf1, Tapbp, Tasor, Tbc1d4, Tbc1d8b, Tbp, Tcaf1, Tcf12, Tcf7l2, Tcn2, Tctn2, Tctn3, Tdo2, Tead1, Tedc2,
Tet2, Tfap2a, Tfcp2, Tfe3, Tfrc, Tgfa, Tgfbr1, Tgfbr3, Tgif1, Thoc2, Thrb, Tia1, Timm21, Timp2, Tiparp, Tjp2, Tlcd4, Tlcd5, Tm9sf1, Tm9sf3, Tmed1, Tmed8, Tmem140, Tmem164, Tmem18,
Tmem184b, Tmem19, Tmem260, Tmem50b, Tmem63a, Tmem87a, Tmpo, Tmprss2, Tmprss6, Tnfaip8, Tnik, Tnip2, Tnk2, Tnrc6a, Tnrc6c, Tom1l2, Top1, Top2a, Tor1aip2, Tor3a, TP53BP2, Tpbg, Tpcn2, Tpm1, Tpp1,
Tpst2, Tra2a, Traf1, Tram2, Trerf1, Trib2, Tril, Trim21, Trim35, Trp53, Trp53inp2, Trpm1, Trpm7, Trpv4, Tsc22d1, Tsc22d4, Tspan12, Tspan3, Tspan31, Tspan7, Tspan9, Ttc14, Ttc17, Ttc19, Ttc23,
Ttc28, Ttll8, Tuft1, Tulp3, Twsg1, Txndc5, Uaca, Ubn2, Ugcg, Ugdh, Uggt1, Usp11, Usp33, Usp42, Usp53, Uvssa, Uxs1, Vangl2, Vcl, Vgll4, Blm, Vsnl1, Vwa7, Vxn, Wdr36,
Wdr5, Wdr6, Wdr75, Wfs1, Wif1, Wsb1, Wtip, Xpr1, Rad51, Xxylt1, Xylt1, Xylt2, Yeats2, Ythdc1, Zbtb1, Zbtb25, Zbtb8b, Zc3h7a, Zc3h7b, Zcchc7, Zdhhc15, Zdhhc21, Zdhhc24, Zfhx3, Zfp12,
Zfp182, Zfp185, Zfp207, Zfp217, Zfp219, Zfp260, Zfp354c, Zfp36l2, Zfp422, Zfp445, Zfp451, Zfp579, Zfp583, Zfp618, Zfp629, Zfp697, Zfp710, Zfp827, Zgrf1, Zhx3, Zkscan2, Zkscan7, Zmym3, ZNF23, ZNF606,
ZNF782, Znrf3, Zscan21, Zscan26, Zswim8
